# LJP005 HEPG2 24H-LDN-193189-10

Organism: Homo sapiens
Source: Enrichr library LINCS L1000 Chem Pert
Set type: genes differentially expressed after treatment with a drug or compound
Resource: https://clue.io/

Up-regulated or higher (117):
ABHD6, ACKR3, ADM, ALDH1A3, ANGPTL2, ANXA1, ATF3, AUTS2, AZIN1, CA12, CCN1, CD177, CDC50B, CDH11, CELF2, CHI3L1, CHN1, CLCA4, CLEC2B, COL3A1, COL6A1, CST7, CXCL1, CXCL13, CXCL8,
CYP4B1, DCUN1D4, DEFA4, DUSP4, EFS, EGR1, EMP1, ENC1, ESR1, ETV1, EXPH5, FAM107A, FCGBP, FMO3, FOS, FOSB, FTH1, FZD7, GATA3, GCLC, GEM, GLUL, GPM6B, GULP1, HMOX1,
HSPA6, IDO1, IGFBP7, IGHM, IGKV4-1, KLF9, LAMP5, LCN2, LMO3, MAFB, MAOA, MBP, MFAP5, MIR22HG, MIR9-1HG, MLPH, MMP9, MS4A1, MS4A12, MT1E, MT1G, MT1HL1, MT1M, MT1X, NLRP2,
NOTCH3, NR4A2, P2RX5, PDGFRA, PER2, PLAAT4, PLBD1, PLPP3, PLPPR4, POSTN, PRG2, PRKAR2B, PSTPIP2, PTX3, PVALB, RAB25, RGS4, RGS5, RND3, RUFY3, S100A8, S100A9, SCGB2A1, SCGB2A2, SEMA3C,
SNAI2, SON, SPARCL1, ST3GAL5, ST6GALNAC2, TFAP2C, TFPI2, THBD, THBS4, TIMP3, TPBG, TREM1, UBXN7, UGDH, UST, XIST, ZNF91

Down-regulated or lower (77):
- ACAA1 (acetyl-CoA acyltransferase 1)
- ADI1 (acireductone dioxygenase 1)
- AGT (angiotensinogen)
- AKR1B1 (aldo-keto reductase family 1 member B)
- AKR1C3 (aldo-keto reductase family 1 member C3)
- AKR7A2 (aldo-keto reductase family 7 member A2)
- AKT1 (AKT serine/threonine kinase 1)
- ALDH1A1 (aldehyde dehydrogenase 1 family member A1)
- APOH (apolipoprotein H)
- B3GNT1
- BIRC5 (baculoviral IAP repeat containing 5)
- BLMH (bleomycin hydrolase)
- CARHSP1 (calcium regulated heat stable protein 1)
- CBX3 (chromobox 3)
- CCL20 (C-C motif chemokine ligand 20)
- CDK4 (cyclin dependent kinase 4)
- CEBPA (CCAAT enhancer binding protein alpha)
- CNPY2 (canopy FGF signaling regulator 2)
- CPVL (carboxypeptidase vitellogenic like)
- CYFIP2 (cytoplasmic FMR1 interacting protein 2)
- DDX3Y (DEAD-box helicase 3 Y-linked)
- DHCR24 (24-dehydrocholesterol reductase)
- DHRS2 (dehydrogenase/reductase 2)
- DPYSL2 (dihydropyrimidinase like 2)
- ECI2 (enoyl-CoA delta isomerase 2)
- EIF1AY (eukaryotic translation initiation factor 1A Y-linked)
- ELP1 (elongator acetyltransferase complex subunit 1)
- FXYD2 (FXYD domain containing ion transport regulator 2)
- GALE (UDP-galactose-4-epimerase)
- GGH (gamma-glutamyl hydrolase)
- GPX1 (glutathione peroxidase 1)
- HMG20B (high mobility group 20B)
- HSD17B12 (hydroxysteroid 17-beta dehydrogenase 12)
- KDELR2 (KDEL endoplasmic reticulum protein retention receptor 2)
- LBR (lamin B receptor)
- LGALS3BP (galectin 3 binding protein)
- LYZ (lysozyme)
- MAGED1 (MAGE family member D1)
- MAGED2 (MAGE family member D2)
- MET (MET proto-oncogene, receptor tyrosine kinase)
- MGST2 (microsomal glutathione S-transferase 2)
- MSMO1 (methylsterol monooxygenase 1)
- NIPSNAP1 (nipsnap homolog 1)
- NPY1R (neuropeptide Y receptor Y1)
- OPN3 (opsin 3)
- P4HB (prolyl 4-hydroxylase subunit beta)
- PDZK1 (PDZ domain containing 1)
- PGAM1 (phosphoglycerate mutase 1)
- PIP4K2B (phosphatidylinositol-5-phosphate 4-kinase type 2 beta)
- PON2 (paraoxonase 2)
- PROS1 (protein S)
- PSMB5 (proteasome 20S subunit beta 5)
- QPRT (quinolinate phosphoribosyltransferase)
- RNASE4 (ribonuclease A family member 4)
- RNF128 (ring finger protein 128)
- RPA3 (replication protein A3)
- RPS4Y1 (ribosomal protein S4 Y-linked 1)
- SCD (stearoyl-CoA desaturase)
- SERPINA1 (serpin family A member 1)
- SERPINE2 (serpin family E member 2)
- SKIC8 (SKI8 subunit of superkiller complex)
- SLC37A4 (solute carrier family 37 member 4)
- SMCO4 (single-pass membrane protein with coiled-coil domains 4)
- SPP1 (secreted phosphoprotein 1)
- SULT1C2 (sulfotransferase family 1C member 2)
- TCN1 (transcobalamin 1)
- TFF1 (trefoil factor 1)
- TGFBI (transforming growth factor beta induced)
- TM4SF1 (transmembrane 4 L six family member 1)
- TOX3 (TOX high mobility group box family member 3)
- TPM1 (tropomyosin 1)
- TSPAN6 (tetraspanin 6)
- TSPAN8 (tetraspanin 8)
- TUBB (tubulin beta class I)
- TYMS (thymidylate synthetase)
- UGT2B28 (UDP glucuronosyltransferase family 2 member B28)
- VKORC1 (vitamin K epoxide reductase complex subunit 1)
